# GENES_CORRELATED_WITH_IRS2_DEPENDENCY

Organism: Homo sapiens
Source: MSigDB 2026.2.Hs, computational perturbation signatures

Genes correlated with the sensitivity to CRISPR knockdown of gene IRS2. The procedure to generate this gene set is as follows: we began by generating a CRISPR sensitivity vector using the negative relative cell viability readouts from the DepMap CRISPR screen (release 25Q3, Broad Institute) for gene IRS2. We aligned this dependency data with DepMap global mRNA expression data (CCLE mRNA, release 25Q3), retaining only the 1,106 cell lines present in both datasets. The overlapping samples were randomly partitioned into a Training Set (66%) and a Test Set (34%). Using an information-theoretic association metric, we quantified the association between the CRISPR dependency target and the mRNA expression of every gene in the training set. This process ranked genes based on how closely their expression aligned with the specific gene IRS2 CRISPR dependency. Subsequently, we performed a gene set optimization procedure. Using varying numbers of the top-ranked genes we constructed candidate gene signatures. We then computed the association of their ssGSEA-derived enrichment scores against the CRISPR target, and identified the gene set size that maximized the association score in the training data. This procedure defined the final genetic perturbation-based gene set for gene IRS2. Finally, we validated the gene set against the target in the test set to ensure it exceeded a minimum association threshold (0.20).

Members (85):
ABHD13 ABLIM2 ACE ACVR1B ADAMTSL2 AKAP1 ARHGAP32 ARHGEF4 B3GAT1 B3GNT5 B3GNT8 C1orf226 CACNG4 CELF3 CFAP65 CHN2 CHRNB4 CIMIP2C CKMT1A CKMT1B CPLX2 CREB3L4 DUSP26 F10 FAIM2
FAM131B FGF19 FMO5 GAL GLB1L2 GLCE GNG4 GOLGA7B GRAMD1B GTF2IRD1 HR IGF1R IGSF9 IRS2 JPH1 KBTBD11 KCNF1 KLHL31 LFNG LGR5 LRRC2 MAML3 MAOA MCF2L MTARC1
MTURN MVB12B MYRIP NAXD NOS1AP PCSK6 PHACTR3 PROX1 PRSS3 PRXL2A PTPRN2 RAMP1 RAMP2 RASSF10 RIPPLY3 RPP25 SCML1 SCN3B SEMA4G SH3BGRL2 SPTBN2 SYT1 SYT7 TBC1D30 TH
TMEM176A TMEM176B TMEM98 TPPP3 TSPAN11 TSPAN7 UBAC2 VANGL2 ZDHHC9 ZNF704
